# LJP006 HS578T 24H-GDC-0941-10

Organism: Homo sapiens
Source: Enrichr library LINCS L1000 Chem Pert
Set type: genes differentially expressed after treatment with a drug or compound
Resource: https://clue.io/

Up-regulated or higher (126):
ABCC3, ADD3, AMIGO2, ANKRD36B, ANXA4, AREG, BEX3, BSG, C5AR1, CAMK2N1, CAMLG, CCNG1, CCNG2, CDH11, CDKN1A, CHI3L1, CHN2, CLEC2B, CLEC7A, CRABP1, CTSK, CTSV, DEPP1, DHCR7, DIAPH2,
DKK3, DLK1, DPP4, DUSP6, EFEMP1, EFNA1, EGR1, ESD, ETV1, F2R, FCGRT, FDFT1, FKBP1B, FOXO4, FXYD2, FZD5, GAA, GALNT6, GAS6, GPC3, GPNMB, GPR37, GPX4, GRN, H2BC5,
HBP1, HECA, HGF, HGSNAT, HMGCR, HMGCS1, HS1BP3, IDS, IGBP1, INSIG1, IRF6, IRS2, ITGBL1, KCTD12, KLHL24, LDLR, LGALS3, LPIN1, LTA4H, LXN, MAF, MAFB, MERTK, MFGE8, MNDA,
MS4A4A, MSMO1, MTMR11, MXRA7, MYO6, N4BP2L1, NMRK1, NONO, NPC1, NPIPB3, NPTX2, NT5E, P4HTM, PECAM1, PEG3, PGGHG, PIGP, PNRC1, PROM1, PSMF1, PTGIS, PTPRO, R3HDM4, RASA4, RBP1,
RETREG1, RPL31, SAT1, SELENOP, SERPINF1, SH3BGRL, SH3YL1, SLC25A6, SOX4, SOX9, SQLE, ST18, STAR, STXBP2, TFPI, TMEM97, TPP1, TRPS1, TSC22D3, TSPAN5, VAT1, VCAN, VNN1, VPS41, XIST,
ZNF277

Down-regulated or lower (104):
ACTC1, AK2, AK4, AKAP12, AKR1B10, AKR1C1, AKR1C2, ALDH3A1, ASCC3, ASPH, ATP1B1, BNIP3, BUD23, CCND3, CCNE2, CDC25A, CDC42, CDC6, CDK2, CENPU, COL5A1, CTPS1, CXCL8, CYP1B1, DDIT4,
DES, DTL, EGLN3, EIF4EBP1, FEN1, FKBP14, GADD45B, GBP1, GINS2, GINS3, GLIPR1, GPRC5A, HNRNPAB, HSPB8, HYOU1, IGFBP4, KCNJ16, KRT13, KRT7, LITAF, LRRC59, MB, MCM10, MCM2, MCM3,
MCM5, MLLT11, MSMB, MYBL2, MYCBP, NCAM1, NEFL, NME1, NOLC1, NR2F6, PAICS, PARP2, PCCB, PCNA, PDE8B, PEX11A, PFKP, PGAM1, PGK1, PHB1, PHGDH, PITX1, PLAC8, PLOD2, PMAIP1,
POLA2, POLE2, PRKCA, PSAT1, PSCA, PSMC3IP, RAB5IF, RAB8A, RAD51, RFC2, RRM2, S100P, SLC1A4, SLPI, SNAP25, SRGN, STAT1, STRA13, TCL1A, TK1, TRIP13, TYMS, UCP2, UGDH, WNT5A,
YARS1, YME1L1, ZIC1, ZWINT
